Organism: Homo sapiens
Source: Harmonizome dataset LINCS L1000 CMAP Signatures of Differentially Expressed Genes for Small Molecules
Set type: small molecule perturbation
Association: gene-small molecule associations by differential expression of gene following small molecule perturbation
Measurement: gene expression by L1000 assay

Increased expression (10):
- PRKX (protein kinase cAMP-dependent X-linked catalytic subunit)
- ANGPTL2 (angiopoietin like 2)
- AURKB (aurora kinase B)
- ARL4C (ARF like GTPase 4C)
- LAPTM5 (lysosomal protein transmembrane 5)
- AEBP1 (AE binding protein 1)
- ETS1 (ETS proto-oncogene 1, transcription factor)
- 1060P11.3
- NPTX2 (neuronal pentraxin 2)
- DKK3 (dickkopf Wnt signaling pathway inhibitor 3)

Decreased expression (15):
CLCN3, KYNU, CDKN1A, CHPT1, CYP1B1, GCLC, GLRX, PDLIM5, KRT7, ANPEP, TRAM1, DUSP1, AKR1C3, GABRP, PLAC8

Set: BRD-K44878494_4-(5-amino-3-methyl-4-(3-(trifluoromethyl)benzoyl)thiophen-2-yl)butanoic acid KAJ-13_VCAP_6.0_h_10.0_um
